# CPC006 EFO27 6H-nicardipine hydrochloride-10.0

Organism: Homo sapiens
Source: Enrichr library LINCS L1000 Chem Pert
Set type: genes differentially expressed after treatment with a drug or compound
Resource: https://clue.io/

Up-regulated or higher (69):
DEPDC1, PLEKHJ1, ITFG1, ANO1, BTD, CPNE6, RAB11FIP2, ETHE1, CHMP1A, CENPM, ABCC6, FSTL3, CIRBP, CASKIN2, ESS2, CCNF, EWSR1, IFNA2, GLP2R, FAM149B1, GYG2, ISL1, DMAC2, CYP2A6, RHEB,
ADI1, NMT1, CBX1, CYB5B, EPB41L1, ADIPOR2, CENPS, CASP2, ME2, GPR135, BAHCC1, CSTF1, CEP85, DDX27, ARTN, DR1, ZNF395, CCNC, BCAP29, CPS1-IT1, ACVRL1, ACOT9, ATXN7L1, CDH2, HADHB,
BBX, GRK6, CFLAR, ARHGAP15, BMP8B, B3GALT1, BLVRA, GRTP1, GAPDH, ERG, UTP25, ESR1, RNH1, CEP135, AGAP2, FPGS, ATF7IP, ZSCAN18, SLC37A4

Down-regulated or lower (74):
- IL16 (interleukin 16)
- ZNF10 (zinc finger protein 10)
- KERA (keratocan)
- CHAC1 (ChaC glutathione specific gamma-glutamylcyclotransferase 1)
- PRDX4 (peroxiredoxin 4)
- NOX4 (NADPH oxidase 4)
- INTS9 (integrator complex subunit 9)
- RBKS (ribokinase)
- RRP1B (ribosomal RNA processing 1B)
- MAPK1IP1L (mitogen-activated protein kinase 1 interacting protein 1 like)
- BAIAP3 (BAI1 associated protein 3)
- SEC23A (SEC23 homolog A, COPII component)
- SULT1E1 (sulfotransferase family 1E member 1)
- HSPH1 (heat shock protein family H (Hsp110) member 1)
- FOXM1 (forkhead box M1)
- TAPBPL (TAP binding protein like)
- ARHGAP12 (Rho GTPase activating protein 12)
- PGAM1 (phosphoglycerate mutase 1)
- IDUA (alpha-L-iduronidase)
- IGHMBP2 (immunoglobulin mu DNA binding protein 2)
- BCAR3 (BCAR3 adaptor protein, NSP family member)
- ITGB5 (integrin subunit beta 5)
- H2BC8 (H2B clustered histone 8)
- MDN1 (midasin AAA ATPase 1)
- YME1L1 (YME1 like 1 ATPase)
- TJAP1 (tight junction associated protein 1)
- TCF12 (transcription factor 12)
- DPF2 (double PHD fingers 2)
- CDC16 (cell division cycle 16)
- LDLRAP1 (low density lipoprotein receptor adaptor protein 1)
- ABR (ABR activator of RhoGEF and GTPase)
- ITPR1 (inositol 1,4,5-trisphosphate receptor type 1)
- LIMCH1 (LIM and calponin homology domains 1)
- IL12A (interleukin 12A)
- AVEN (apoptosis and caspase activation inhibitor)
- DNAH6 (dynein axonemal heavy chain 6)
- HTR2C (5-hydroxytryptamine receptor 2C)
- KIAA0509
- TERF1 (telomeric repeat binding factor 1)
- ZNF821 (zinc finger protein 821)
- KRT31 (keratin 31)
- ASGR2 (asialoglycoprotein receptor 2)
- BRD3OS (BRD3 opposite strand)
- TM6SF1 (transmembrane 6 superfamily member 1)
- CEP104 (centrosomal protein 104)
- RNF24 (ring finger protein 24)
- TM9SF1 (transmembrane 9 superfamily member 1)
- KAZN (kazrin, periplakin interacting protein)
- GCLC (glutamate-cysteine ligase catalytic subunit)
- ALG8 (ALG8 alpha-1,3-glucosyltransferase)
- NPBWR2 (neuropeptides B and W receptor 2)
- KNG1 (kininogen 1)
- EXOSC4 (exosome component 4)
- MAGI1 (membrane associated guanylate kinase, WW and PDZ domain containing 1)
- ST8SIA3 (ST8 alpha-N-acetyl-neuraminide alpha-2,8-sialyltransferase 3)
- ATAD2 (ATPase family AAA domain containing 2)
- TBC1D1 (TBC1 domain family member 1)
- STAMBP (STAM binding protein)
- ZNF83 (zinc finger protein 83)
- AOX1 (aldehyde oxidase 1)
- MELK (maternal embryonic leucine zipper kinase)
- NPAS2 (neuronal PAS domain protein 2)
- HUNK (hormonally up-regulated Neu-associated kinase)
- GNG5 (G protein subunit gamma 5)
- SASH3 (SAM and SH3 domain containing 3)
- MARS1 (methionyl-tRNA synthetase 1)
- BPHL (biphenyl hydrolase like)
- KRT8P12 (keratin 8 pseudogene 12)
- HEY1 (hes related family bHLH transcription factor with YRPW motif 1)
- DNMT1 (DNA methyltransferase 1)
- CLCNKB (chloride voltage-gated channel Kb)
- IFT74 (intraflagellar transport 74)
- HUS1 (HUS1 checkpoint clamp component)
- NPRL3 (NPR3 like, GATOR1 complex subunit)
